Fosl1 KO mouse GSE43695 sample 2299
Mus musculus, Enrichr library Gene Perturbations from GEO

Study: GSE43695
Set type: genes differentially expressed after knockdown, knockout, mutation or overexpression of the named gene
Resource: http://www.ncbi.nlm.nih.gov/geo/

Up-regulated or higher (313):
Cxcl13, Fbp1, Mcub, Gm16498, Sycp1, Ap5m1, Snord37, Serpina1b, Ighg3, Ltf, Igkv4-59, Mzb1, H60b, Cd86, Fam3d, Pde4d, Cidec, Ifi211, Ccl28, Or4c104, Il12rb2, BC023105, Guca1a, B3galt2, Ankrd55,
C6, Ccr1, Ocel1, Sfrp1, 1700048O20Rik, Igkv10-96, C1rb, Serpinb9b, Gvin-ps6, Apod, Lacc1, St8sia4, Trim30d, Il2ra, Cd59b, P4ha3, Gm10509, Tnfrsf21, Fabp4, Cd79a, Adck1, Klrb1b, LOC637260, Ighv1-53, Cyp1a1,
Ighv14-2, Ccr4, Ms4a1, Serpinb12, Ccl11, Ccdc85a, Synb, H2-Ea, Ppwd1, Igkj1, Pi16, Cuedc1, H2-DMb2, Tmod4, Vmn1r201, Mest, Adipoq, Wfdc12, Cfd, Aif1, Tff2, Dnah8, Zfp868, Tc2n, Tnfrsf17,
Napb, Mpzl2, Ptpn4, Igk-V28, Zfp983, Tnfrsf10b, Gbp6, Cldn1, Ctse, Itih4, Cytl1, AB010352, Igkv8-30, Uprt, Bckdhb, Psg18, Tnip3, Ms4a7, Muc5ac, Apol7c, Elovl6, Timp1, Itgae, Atp10d, Ccl8,
Gcsam, Jchain, Cpn1, Atp8b1, Tlr11, Bdkrb1, Ncr1, CLCA4, Gbp11, Gfra2, Gp2, H2ac4, Klri1, F630111L10Rik, G530011O06Rik, Il1a, Nrcam, Tex26, Ecm2, Hhip, Dbp, Hs6st3, Sv2c, Snord58b, Snord53,
Siglech, Ifi205, C3ar1, Myh7, Icos, Chst2, Retn, LOC435333, Igf1, Gbp4, Edil3, Ifi44l, Igkv8-19, AU018091, Trgv4, Adam23, Trav7-4, Prxl2a, Kcnj8, Mustn1, C1qb, Ccr9, Fcer2a, Alpl, Cd59a,
Ociad2, LOC100038422, Klk1, Igkv4-68, Stil, Havcr1, Clec9a, Cd209d, Ighv1-72, Ighm, Ifi44, Dglucy, Mettl21e, Ighv3-6, Tspan6, Pdcd4, Pou2af1, Gpr82, Mx2, P2ry14, Folr2, Cyp7b1, Arxes1, Irf4, Igkv4-80,
Sycp3, Lypd8l, Igkv6-15, P2ry10, Clec10a, Fbp2, Abhd1, Igkv19-93, Igkv6-20, Igkv6-23, Xcr1, Alkal1, Reg3g, Orm2, Ccl12, Igk-V1, Il4i1, V165-D-J-C mu, Ccr8, Gpr141b, Baiap2l1, Igha, Lgi2, Klk13, Arhgap40,
Derl3, Spib, Kmo, Cmah, Klrb1f, Ly96, Cd3g, Ifit3b, Pamr1, Orm1, Cd200r1, Slamf6, Il33, Igh-VX24, Ighv1-26, Mmrn1, Saa3, Atp6v0e2, Gzma, Clstn2, Grem2, Erdr1x, Cd4, Isg15, Zfp317,
2410024N13Rik, Phf11c, Adgrg5, Klrk1, Klhl4, Gpr171, Tifab, H2-T24, Il2rb, Scimp, Clca1, Gpr33, Snca, Zdhhc2, Zfp791, Mir568, Bdkrb2, Lum, Cd209a, Igkv9-120, Hexd, Tecrl, Igkc, Atp13a4, Akr1c19,
Ly86, Cyp2a22, Inpp4b, Prb1b, Septin3, Cyp2a5, Igkv4-55, Chl1, Agr2, Xlr, Ifi202b, Cd200r4, Phf11a, Abca17, Dnase1l3, Gm4841, Igkv1-117, Adgrg2, Scgb3a1, Smpx, Pigr, Mgl2, Nppa, Slco1a5, Gatm,
Slfn9, Pm20d1, Zfp975, Alox15, Prelid2, Flt3, Lin9, Chrdl1, Pcdhb9, Bhlha15, Krt5, Cyp2e1, Zfp459, Lrmda, Igkv5-43, Rny1, Haus2, Il1rl1, Muc5b, Veph1, Ca3, C1s2, Bcl2a1c, Sfrp2, Vsnl1,
Iglc3, Slc28a3, Igkv1-135, Aspn, Gbp2b, Clmp, Saa4, Steap4, Bmp4, Pianp, Impdh2, Mboat2, Nnat

Down-regulated or lower (287):
1700091H14Rik 4930578G10Rik 5830417I10Rik A2m Adam12 Adamdec1 Adgre4 Agr3 Alox12 Alyreffm9 Amy2a4 Amy2a5 Ang Aoc1l3 Apoc2 Apoc4 Asah1 Asprv1 Azgp1 B3gnt3 B930036N10Rik BC018473 BC049692 BC061237 Btbd35f12
Btbd35f2 Btbd35f5 Ccbe1 Cd244a Cd300e Cd300ld Cd300lg Ceacam10 Chil3 Chst4 Cldn34c1 Clec4e Cnga2 Cntn1 Col4a6 Crnde Cstdc4 Cyp26b1 Cyp4f18 D830030K20Rik Defa20 Defa32 Defa35 Defa38 Drc12
Fabp7 Fas Fmo3 Fn1 Fos Gdpd2 Glp1r Gm10375 Gm10409 Gm10670 Gm14632 Gm14819 Gm15085 Gm2042 Gm20747 Gm20806 Gm20809 Gm20815 Gm20831 Gm20852 Gm20854 Gm20865 Gm20917 Gm21953 Gm2897
Gm3020 Gm3373 Gm3500 Gm3579 Gm3636 Gm3667 Gm3696 Gm3892 Gm3893 Gm4567 Gm4956 Gm5859 Gm5891 Gm8050 GMCL1L Gp9 Gpc2 Gpnmb Gria1 Gzmk H2-Eb2 Hdac9 Htr2a Ifi213 Ifitm6
IL1F9 Il1r2 Inhbb Itga9 Krtap10-4 Krtap20-2 Krtap4-25 Krtap5-3 Krtap5-4 Lcn8 LOC100038947 LOC100048884 Lpar2 Map3k6 Mela Meox2 Mir150 Mir195a Mir301b Mir679 Mir680-1 Mir680-2 Mrgpra2a Mup2 Mup3
Mup6 Mup7 Myo15b Myrip Ngp Nptx1 Nxpe2 Nxpe4 OLFR64 Or10ak11 Or10ak12 Or10ak16 Or10ak9 Or10h1 Or12e13 Or13a24 Or13a26 Or14a259 Or14j5 Or14j6 Or1ad8 Or1o2 Or1p1c Or2a25 Or2ag1b
Or2ag2 Or2ak7 Or2l5 Or2t49 Or2y11 Or2y1g Or4c11b Or4k36 Or51a25 Or51af1 Or51f2 Or51s1 Or51v8 Or52e19 Or52j3 Or52s6 Or52u1 Or5ac21 Or5b12b Or5d36 Or5d44 Or5k1b Or5p55 Or5p63 Or6c203
Or6c8 Or6k2 Or6z6 Or8d1 Or8g23 Or8g35 Or8u8 Or9g20 Or9m2 Pate11 Plat Plcxd3 Potefam3a Ppbp Ppp1r3e Pramel39-ps Pramel52-ps Prmt8 Pttg1 Rab6b Rbmy Rbp1 Rpl10l Rpl22 Rpl26
Rsl1 Rspo3 S100a8 S100a9 Sctr Semg1 Serpina3m Serpinb10 Siglece Slc6a2 Slc6a20a Smpdl3b Snora73b Snord115 Snord118 Sox11 Spag11b Speer1m Speer3 Speer4d Speer8-ps1 Ssty1 Ssty2 Sva Svs3b
Svs4 Svs5 Svs6 Taar3 Tas2r135 Tas2r143 Tbata Tcea3 Tcf21 Tmeff2 Trav12-2 Trem1 Trem3 Treml4 Tubb1 Unc5a Vegfc Vmn1r-ps79 Vmn1r100 Vmn1r107 Vmn1r114 Vmn1r126 Vmn1r132 Vmn1r139 Vmn1r142
Vmn1r143 Vmn1r148 Vmn1r149 Vmn1r151 Vmn1r152 Vmn1r155 Vmn1r157 Vmn1r158 Vmn1r179 Vmn1r191 Vmn1r196 Vmn1r204 Vmn1r213 Vmn1r223 Vmn1r246 Vmn1r75 Vmn2r14 Vmn2r19 Vmn2r29 Vmn2r30 Vmn2r33 Vmn2r34 Vmn2r35 Vmn2r37 Vmn2r42
Vmn2r43 Vmn2r48 Vmn2r51 Vmn2r84 Vmn2r85 Vmn2r86 Vmn2r93 Vmn2r96 Vmn2r99 Vwf Wfdc10 Zbtb16
